CPC011 A549 6H-trichostatin a-10.0
Homo sapiens, Enrichr library LINCS L1000 Chem Pert

Set type: genes differentially expressed after treatment with a drug or compound
Resource: https://clue.io/

Up-regulated or higher (163):
ABL1, BIRC2, CD2BP2, BFSP2, TCF3, AIRIM, FBN1, TAF7L, C5, KAT2B, VCAM1, ELK1, MAP3K4, CS, CCNA2, BEX4, GNAI2, CHCHD7, PAGR1, RARB, TMT1A, GHR, MARS1, CFH, SLC22A17,
FRS2, KCNK10, KIF18B, CGREF1, ADGRV1, ACADL, CDC16, NRF1, CACNA1D, ITPR2, GTF2H3, GADD45A, DENND1B, SLC26A1, APBB2, IGHM, F10, FAH, SPIDR, ZNF91, ADGRL4, HTR5A, DYNLL1, H2AX, CALCRL,
KLHL26, ZSCAN32, GOLGA1, PRY, CD44, ZNF83, ACOX3, IMP4, COL4A3, CLASP2, KAT7, ADAMTS8, POGLUT2, KDR, APIP, DPM2, CPED1, XK, BNIP3, CRISP1, ZNF862, NUDCD3, C3orf36, ATXN2L, ALOX5AP,
OPRM1, CDC27, MLLT11, EPOR, COL1A1, AKR1C2, PMPCA, RNH1, AGBL5, NABP2, NRSN2, CD80, NPY, CDS2, ASS1, SLC27A3, ACOX1, ADCYAP1, LAMB4, ALAS1, ITGB3, NR4A2, C11orf71, ITGA4, PTMA,
RREB1, ARHGEF2, ATP6V0A1, P4HTM, AVEN, C10orf95, PTGES, ATAD2, COL18A1, EIF3A, FAM53C, DRD1, HERC6, NR2F6, POU5F1P4, GULP1, MELK, ASAP3, ABRAXAS2, ST3GAL6, CNOT3, DNASE1L3, BAX, CCKBR, NPRL3,
FBXO24, AGFG2, TBC1D9B, PNLIPRP2, DCLK1, AURKA, ACKR4, AP3S2, GALNT3, ZNF821, IL22RA1, NRG1, CLCA2, GTSE1, C9orf40, ACBD3, ELP4, TMEM109, DMAC2, CCDC59, KHDRBS3, CDO1, CREG1, LEPR, NFIB,
FZD9, NRP2, DUSP1, CCNA1, KLK3, DNAH3, BPESC1, ARSD, CNOT8, BMP3, HADHA, HSPH1, TEDC2

Down-regulated or lower (136):
- DNAI2 (dynein axonemal intermediate chain 2)
- TSKU (tsukushi, small leucine rich proteoglycan)
- ERGIC3 (ERGIC and golgi 3)
- ZNHIT3 (zinc finger HIT-type containing 3)
- GABRR2 (gamma-aminobutyric acid type A receptor subunit rho2)
- PRR15L (proline rich 15 like)
- CSN2 (casein beta)
- SGF29 (SAGA complex associated factor 29)
- APOBEC3G (apolipoprotein B mRNA editing enzyme catalytic subunit 3G)
- ATP2C1 (ATPase secretory pathway Ca2+ transporting 1)
- RECK (reversion inducing cysteine rich protein with kazal motifs)
- ZNF148 (zinc finger protein 148)
- DSP (desmoplakin)
- CHD3 (chromodomain helicase DNA binding protein 3)
- JMJD6 (jumonji domain containing 6, arginine demethylase and lysine hydroxylase)
- NOP14-AS1 (NOP14 antisense RNA 1)
- DMAC2L (distal membrane arm assembly component 2 like)
- ZNF783 (zinc finger protein 783)
- FAIM (Fas apoptotic inhibitory molecule)
- NUSAP1 (nucleolar and spindle associated protein 1)
- CASP3 (caspase 3)
- ARID5B (AT-rich interaction domain 5B)
- PTPRK (protein tyrosine phosphatase receptor type K)
- CLN8 (CLN8 transmembrane ER and ERGIC protein)
- APBB2 (amyloid beta precursor protein binding family B member 2)
- KBTBD2 (kelch repeat and BTB domain containing 2)
- FTSJ1 (FtsJ RNA 2'-O-methyltransferase 1)
- NOSIP (nitric oxide synthase interacting protein)
- GABRB3 (gamma-aminobutyric acid type A receptor subunit beta3)
- CGGBP1 (CGG triplet repeat binding protein 1)
- PRKAR1B (protein kinase cAMP-dependent type I regulatory subunit beta)
- HLA-DMA (major histocompatibility complex, class II, DM alpha)
- CDK5RAP3 (CDK5 regulatory subunit associated protein 3)
- ZNF787 (zinc finger protein 787)
- CEP43 (centrosomal protein 43)
- PAN2 (poly(A) specific ribonuclease subunit PAN2)
- WDR26 (WD repeat domain 26)
- AKIRIN2-AS1
- FGA (fibrinogen alpha chain)
- DAXX (death domain associated protein)
- FAM149B1 (family with sequence similarity 149 member B1)
- ELF5 (E74 like ETS transcription factor 5)
- PRDX6 (peroxiredoxin 6)
- ELAC1 (elaC ribonuclease Z 1)
- PTK2B (protein tyrosine kinase 2 beta)
- NOC2L (NOC2 like nucleolar associated transcriptional repressor)
- MAPKAPK2 (MAPK activated protein kinase 2)
- USP14 (ubiquitin specific peptidase 14)
- PUS7L (pseudouridine synthase 7 like)
- EHD1 (EH domain containing 1)
- AHSA1 (activator of HSP90 ATPase activity 1)
- TSPAN4 (tetraspanin 4)
- CCNF (cyclin F)
- LOC100170939
- GAPDH (glyceraldehyde-3-phosphate dehydrogenase)
- ACTR2 (actin related protein 2)
- ZNF79 (zinc finger protein 79)
- PCM1 (pericentriolar material 1)
- ALX3 (ALX homeobox 3)
- GPAA1 (glycosylphosphatidylinositol anchor attachment 1)
- RFX5 (regulatory factor X5)
- CTRL (chymotrypsin like)
- BTG3 (BTG anti-proliferation factor 3)
- DDX3X (DEAD-box helicase 3 X-linked)
- TALDO1 (transaldolase 1)
- FBXO11 (F-box protein 11)
- ERAP1 (endoplasmic reticulum aminopeptidase 1)
- EIF1AX (eukaryotic translation initiation factor 1A X-linked)
- FDFT1 (farnesyl-diphosphate farnesyltransferase 1)
- AIMP2 (aminoacyl tRNA synthetase complex interacting multifunctional protein 2)
- ATP6V0E2 (ATPase H+ transporting V0 subunit e2)
- BGN (biglycan)
- TRIO (trio Rho guanine nucleotide exchange factor)
- C11ORF48
- ALDH3A2 (aldehyde dehydrogenase 3 family member A2)
- SFN (stratifin)
- ARHGAP25 (Rho GTPase activating protein 25)
- IPO9 (importin 9)
- AP1M2 (adaptor related protein complex 1 subunit mu 2)
- TMCO1 (transmembrane and coiled-coil domains 1)
- ZNHIT6 (zinc finger HIT-type containing 6)
- GM2A (ganglioside GM2 activator)
- HILPDA (hypoxia inducible lipid droplet associated)
- CES1P1 (carboxylesterase 1 pseudogene 1)
- DCTN3 (dynactin subunit 3)
- GHITM (growth hormone inducible transmembrane protein)
- FKBP4 (FKBP prolyl isomerase 4)
- XBP1 (X-box binding protein 1)
- ACTN4 (actinin alpha 4)
- NPR2 (natriuretic peptide receptor 2)
- PLEKHH3 (pleckstrin homology, MyTH4 and FERM domain containing H3)
- RPAP1 (RNA polymerase II associated protein 1)
- CRHR2 (corticotropin releasing hormone receptor 2)
- TMEM258 (transmembrane protein 258)
- CDKN1C (cyclin dependent kinase inhibitor 1C)
- ALDH6A1 (aldehyde dehydrogenase 6 family member A1)
- KDELR2 (KDEL endoplasmic reticulum protein retention receptor 2)
- SH3BP5 (SH3 domain binding protein 5)
- ITFG2 (integrin alpha FG-GAP repeat containing 2)
- JPT2 (Jupiter microtubule associated homolog 2)
- ZNHIT2 (zinc finger HIT-type containing 2)
- ELK4 (ETS transcription factor ELK4)
- AASDHPPT (aminoadipate-semialdehyde dehydrogenase-phosphopantetheinyl transferase)
- CABIN1 (calcineurin binding protein 1)
- ERLIN1 (ER lipid raft associated 1)
- EPO (erythropoietin)
- BMP1 (bone morphogenetic protein 1)
- KCND3 (potassium voltage-gated channel subfamily D member 3)
- PGRMC1 (progesterone receptor membrane component 1)
- ARAP2 (ArfGAP with RhoGAP domain, ankyrin repeat and PH domain 2)
- CALY (calcyon neuron specific vesicular protein)
- GNPDA1 (glucosamine-6-phosphate deaminase 1)
- ADAM11 (ADAM metallopeptidase domain 11)
- CDHR1 (cadherin related family member 1)
- CLN3 (CLN3 lysosomal/endosomal transmembrane protein, battenin)
- HSP90B1 (heat shock protein 90 beta family member 1)
- BMP6 (bone morphogenetic protein 6)
- H3C8 (H3 clustered histone 8)
- B3GALT1 (beta-1,3-galactosyltransferase 1)
- AGK (acylglycerol kinase)
- LPGAT1 (lysophosphatidylglycerol acyltransferase 1)
- GPR137 (G protein-coupled receptor 137)
- SNHG20 (small nucleolar RNA host gene 20)
- CISD1 (CDGSH iron sulfur domain 1)
- BHLHE40 (basic helix-loop-helix family member e40)
- CASKIN2 (CASK interacting protein 2)
- ALDOB (aldolase, fructose-bisphosphate B)
- BAHCC1 (BAH domain and coiled-coil containing 1)
- PRR5 (proline rich 5)
- BBIP1 (BBSome interacting protein 1)
- ADM (adrenomedullin)
- TANC2 (tetratricopeptide repeat, ankyrin repeat and coiled-coil containing 2)
- ARHGEF17 (Rho guanine nucleotide exchange factor 17)
- METTL4 (methyltransferase 4, N6-adenosine)
- RAC2 (Rac family small GTPase 2)
- FOXI1 (forkhead box I1)
